Gene list: Gm15850 Gm15851 Synthetic Elongation GSE99400 4
Species: Homo sapiens
Database: Enrichr library RNAseq Automatic GEO Signatures Human
Study: GSE99400
Set type: genes differentially expressed between conditions of a GEO RNA-seq study

Up-regulated or higher (250):
ABTB1, ABTB2, ADI1, AFDN, AHNAK, ANKRD33B, ANO6, ANXA5, APLP2, ARRDC3, ATF3, ATG2A, ATG4B, ATP1A1, ATP6V1A, ATXN7L3B, BACC1, BMPR2, BRD2, CALCOCO2, CAPRIN2, CBLB, CCDC28A, CCDC32, CCDC82,
CCDC92, CCL5, CCR7, CCSER2, CD82, CDC42BPB, CEP104, CEP350, CHCHD7, CNP, COMMD3-BMI1, CPEB2, CPLANE1, CPNE1, CSRNP1, CSRNP2, DAAM1, DENND5A, DGKQ, DLGAP4, DNAI3, DNAJB14, DNAJB4, DOCK9, DPYD,
EFR3A, ELAPOR2, ELMO2, ELOVL7, ENC1, EVC, EXT2, FAM117A, FAM120B, FAM234A, FARP2, FBN1, FOCAD, FOXP4, FTH1, FYN, GALNT2, GBF1, GCH1, GLG1, GLUL, GOLGA2P10, GOLGB1, GPR15, GPR155,
GSK3B, GSN, H1-10, H1-2, H2AC11, H2AC6, H2AC8, H2BC12, H2BC12L, H2BC18, H2BC21, H2BC4, H2BC5, H2BC6, H2BC8, H3C10, H3C14, H3C15, H4C14, H4C15, H4C8, HECTD3, HGSNAT, HIF1AN, HYCC1,
ID2, IER3, IFFO2, IFIT2, IGF2R, IL6ST, JAK1, JMJD1C, JUN, KHNYN, KIAA0319L, KIF5C, KLF6, KLHL2, KLHL7, LAMC1, LIPA, LTA4H, LUZP1, MAP3K3, MAPRE2, MAVS, MCRIP1, MOCS2, MSN,
MT2A, MTFR1L, MTHFR, MVP, MYH9, NBPF19, NDST2, NFKBIZ, NIBAN1, NMT2, NQO1, NR3C1, NRBP1, NRIP1, NXF1, OFD1, OSGIN2, PAIP2, PAN2, PAPSS1, PARP4, PCYOX1, PEG10, PHC2, PHF20L1,
PIK3C3, PIK3R1, PIM2, PINK1, PITPNA, PKM, PLAAT4, PNMA1, PNPLA8, POLG, POLR2A, PPP1R10, PPP1R13B, PPP3CA, PRMT2, PSAP, PSEN1, PSEN2, PSME4, PTPN1, PUM1, PYGB, QSOX1, RAB11FIP3, RABGAP1,
RALGAPA1, RALGAPA2, RANBP9, RB1CC1, RHOC, RNF10, RNF146, RNF19B, RNF216, RORA, RP1-34B20.21, RTL5, RUNX3, SAT1, SEC14L1, SECISBP2L, SERINC3, SERPINI1, SESN3, SETD2, SFT2D3, SLC44A1, SNX29, SPN, SPTAN1,
SQSTM1, SSH1, STAT3, STIM2, STK4, SUN1, TARS3, TAX1BP1, TAX1BP3, TBC1D13, TECPR2, TGOLN2, THEMIS2, TLN2, TMX4, TNIP1, TOM1, TOM1L2, TP53I3, TP53INP2, TRAFD1, TRIM4, TSPOAP1, TTPAL, TUT7,
UBE2Z, UBN1, UBR2, USP11, USP25, USP47, USP53, USP9X, VAT1, VAV2, VIM, VPS53, VPS8, WDR47, WDTC1, ZC3H10, ZCCHC24, ZER1, ZFYVE1, ZNF266, ZNF267, ZNF780A, ZNF862, ZRANB1, ZSWIM8

Down-regulated or lower (250):
NUCB2, WEE1, C12orf75, ZDHHC6, SHMT2, SDF2L1, BATF, NDUFB4, LRRC59, SLC43A3, SMIM13, TFDP1, TMEM109, JADE2, DNAJC2, CLN6, TXNDC5, MAZ, CHORDC1, SHISA5, HLA-DPA1, SHLD1, NUP85, ELAVL1, UBE2T,
MCRIP2, CHCHD4, NAA50, SAAL1, ZYX, MRPS18B, EXOSC7, PSMA3, FKBP11, HAX1, PIGK, ALG10, HSH2D, C1QBP, CASP4, CORO1A, PPIB, BAIAP2L1, MMS22L, HSPA5, PICK1, LMAN1, ANP32B, PTBP1, ADAT2,
TLCD3A, PPIF, SPCS2, HLA-DQB1, POLR3D, TPM4, ECD, NSUN6, BID, MRPS34, LPCAT1, ST7, MIEF1, PDSS2, DDX55, SLAMF7, MTAP, FCER2, SIGLEC10, SRSF2, SLC7A5, ARHGAP9, SLBP, SFXN4, XYLT2,
CLIC1, NDUFAF8, EXOSC9, TRMT11, FERMT3, MRPS5, NOP16, CLEC2D, IL12RB1, CRELD2, MMADHC, ZNF121, METAP1D, RPIA, YWHAH, CDK2, PSMG4, SLC39A14, PPARGC1B, IGKC, HDGF, XPOT, TMA16, GMPPB, WDR46,
HLA-DMA, ANKRD28, NUP62, RAD51D, NELFCD, MGME1, TBL3, ITGA4, TRIM22, HEATR1, APBB1IP, SENP3, CSF2RB, RASGRP3, AHSA1, FBL, TRIM14, MIS18A, TMEM168, TMED3, TDP1, BUB3, RINL, PDIA3, TCERG1,
MAGOH, PAK1IP1, GGT1, JCHAIN, DDX39A, HLA-DQA1, TUBGCP3, MZT1, ALKBH2, SRSF1, PTP4A1, WIPF1, EIF5A, B4GAT1, COIL, HNRNPF, MTFP1, SLC39A6, PLK1, DDB2, CARM1, FCMR, CBFB, KRR1, PRDX4,
CDC7, MRPL11, ZNF146, CCDC59, PASK, TMEM156, DCUN1D5, MTDH, ALYREF, CCDC43, ARHGAP15, STT3A, DUS3L, IL32, NUS1, APOBEC3C, PUS1, MED24, SUMO3, HLA-DRA, KYNU, FAM78A, DCLRE1C, EBP, CYBB,
RPL22L1, LSR, PDIA4, ZFP64, PSMB8, RRS1, FBXO4, PCED1B, SLC7A7, MRPL50, SNRPF, RP11-977G19.10, MRM3, RNF145, CWC27, NT5DC2, DDX21, NCALD, PCLAF, FCRLA, EEF1AKMT2, CERKL, CENPQ, PIGC, PSMB2,
SIGMAR1, SLC39A8, XAF1, IVNS1ABP, NIPA2, SLC4A7, GABPA, IFI44L, GRAP, CD19, MSTO1, ZHX2, SLC20A1, APOL6, TM7SF3, SLCO4A1, E2F2, TOMM40L, DNAJB11, MAP4K1, SNUPN, MDFIC, TP53, ATF4, ARHGDIB,
UNC13D, POGLUT3, CTSS, PARP10, TBXAS1, MZB1, FAM81A, CDT1, TMC8, ZNF37A, RCC1, POLR3G, DUT, GCNT2, IFITM2, MRPL39, COMT, NCLN, PPP1R14B, FTSJ1, QTRT2, ATL3, UBA7, CENPH, TIMM13
